# ciprofibrate-6138

Organism: Homo sapiens
Source: Harmonizome dataset CMAP Signatures of Differentially Expressed Genes for Small Molecules
Set type: small molecule perturbation
Association: gene-small molecule associations by differential expression of gene following small molecule perturbation
Measurement: gene expression by microarray

Increased expression (100):
RUNDC3A MFSD6 H2AC16 NLRP1 CCL8 ANG ACOT11 GP2 OR2H2 GSTT1 PCSK6 MYL10 FRS2 EXTL3 SP1 IQSEC1 MMP17 APOE WNT16 CR1 MGAT3 HPR CDC42BPA ZSCAN12 CCND1
PKP3 NCAN NF2 TRPC2 MYL4 PDE4DIP RO60 ARHGAP26 CHRNB1 PER3 FOXI1 KIR2DS1 CFAP410 SLIT2 DSTYK DCAF4 TAPT1 RXRB RFX2 KIR2DL1 NTF3 CD80 MAOA CAMK4 NEBL
FST FOXG1 ZNF76 TPM3 MYRF SLC35D1 ELOA2 ARFGEF2 STEAP4 LPAR1 SYNJ2 CCDC81 CRYGC CLTA CYP2W1 TCF20 TESPA1 TRD SLC6A2 IFIT5 H1-3 DUSP4 URB1 TRPV5 GPATCH4
DOC2A CXXC4 MLH3 MBP TRPV1 ERBB4 RASGRF1 VGF HLA-DOA FBXO31 PRKACA LRRC37BP1 CHRNB2 ARL2BP EFNA5 CCN3 MS4A1 HS6ST1 IL11 AGAP2 CYLD TMEM176A ZFAND5 COL8A2 EFR3B

Decreased expression (97):
AGBL5, ALPK1, AMIGO2, APOBEC3C, CDHR2, CDR2L, CEP97, CHM, CHST8, CLCF1, COLQ, CRMP1, DDX31, DHRS3, ENO3, EYA3, FAM53B, FBXL7, FGFBP1, FOXRED2, FURIN, GABRA4, GABRB2, GID4, GLCE,
GNG4, GNL3LP1, GP6, GPC3, GSPT2, H1-6, H2AC11, H2AC14, HDAC7, HECTD3, HNRNPA3P1, HOOK2, HTR1B, IGLV1-44, JHY, KDM8, LIG4, LIME1, LIN7A, LLGL2, LRFN4, MAGEF1, MAP6D1, MED9, MEGF8,
MMRN2, MVD, MYBL1, MYL5, NAA80, NAB2, NINJ2, ODAD2, OPRPN, OR1G1, P2RY11, PENK, PODNL1, PPM1H, PPP1R26, PTPN13, RAP1GAP2, RHOB, RNF122, RPL23AP7, RSPH14, SH3BP5, SHPK, SLITRK5, SPATA20,
SPINK2, SPINT1, ST8SIA4, TGFBR1, THBS3, TMEM53, TNS2, TRIM45, TSPAN13, TTLL1, TUBA4B, UNC119, WFDC2, XYLT2, ZBTB22, ZCWPW1, ZIC3, ZNF223, ZNF250, ZNF276, ZNF428, ZNF862
